Gene set: CPC013 VCAP 24H-np-003021-10.0
Species: Homo sapiens
Database: Enrichr library LINCS L1000 Chem Pert
Set type: genes differentially expressed after treatment with a drug or compound
Resource: https://clue.io/

Up-regulated or higher (24):
ADCY2, ADD3, ALDH6A1, APOA1, ATXN7L1, BABAM2, BCL7A, BTC, CALM1, CASKIN2, CEP135, CLDN18, CRB1, DNAH3, EVA1B, FN1, GPATCH8, GREM2, GYG2, HEBP2, HEMK1, HNRNPH2, NT5DC2, PPARG

Down-regulated or lower (62):
ACAA2 ACLY ADARB1 ALOX5AP ARHGEF18 BNIP3 CALU CASP1 CBFA2T2 CCNE2 COPZ1 COQ7 CYLC1 DICER1 DLEC1 DTX2 ELOVL6 EZH2 GABPB1 HSPG2 IBTK IER3IP1 IL12A IMPDH1 INPP5D
ITGB5 KCNA2 KIF22 KRT5 LIN7A LPCAT4 MCUR1 MTHFD2 MVB12B MYC NOX1 NPAS2 NPEPL1 NR4A3 NRSN2 NTRK2 NUP88 PCNA PGAM1 PKLR PPAN PPP4C PRAMEF11 PRDM5 RALBP1
REEP4 RPA1 RREB1 TAF4 TAF6 TAX1BP1 TBC1D1 TCFL5 TM4SF1 TRPM3 WFDC8 YIPF1
